Organism: Homo sapiens
Source: Enrichr library RNAseq Automatic GEO Signatures Human
Set type: genes differentially expressed between conditions of a GEO RNA-seq study

Up-regulated or higher (250):
ACAA2, ACADVL, ACLY, ACSL3, ACSL4, ADAM12, ADCY6, ADGRA2, ADRA1D, AFAP1, AK4, ALDH1A3, AMIGO2, ANGPTL4, ANKH, AP2A1, ASS1, ATF3, ATP10D, ATP13A3, ATP2A2, ATP2B1, ATP8B1, BACH1, BAG3,
BDNF, BICC1, C11orf96, C1QTNF1, C1R, C3, CA12, CAT, CCDC71L, CCDC80, CCN1, CCN2, CDH11, CEBPD, CHST11, CNIH3, CNN3, CPA4, CPT1A, CPT1B, CSGALNACT2, CXCL2, CXCL8, CYP51A1, DACT1,
DDX21, DHCR7, DKK2, DLC1, DNAJB1, DNAJB4, DNAJB9, DPP4, DRAM1, DUSP1, DUSP6, ECH1, EDN1, EFNB2, EGR1, EPAS1, EPG5, ERN1, FABP3, FABP4, FADS1, FADS2, FASN, FAT1, FDFT1,
FDPS, FGF2, FGF7, FHL2, FILIP1L, FLT1, FNDC3B, FOS, FOSL2, FRAS1, GAS1, GCNT4, GDF15, GFPT1, GFPT2, GLS, GNPTAB, GRAMD2B, GRPR, HAS2, HDAC9, HERPUD1, HIF1A, HMGCS1, HMOX1,
HS2ST1, HSPA1A, HSPA1B, HSPA5, HSPA6, HTR1B, HTRA1, ICAM1, IDI1, IFITM3, IGFBP4, IL1R1, IL6, IL7R, INHBA, INSIG1, ISLR, ISY1-RAB43, ISYNA1, ITGA3, ITGA4, ITPRIPL2, JAK1, KCNQ3, KLF11,
KRTAP1-5, LAMA2, LATS2, LBH, LDLR, LEPR, LIFR, LPCAT3, LPIN1, LRP12, LRRC32, LRRFIP1, LSS, LTBR, LYNX1, MAFF, MAP3K8, MEDAG, MICAL2, MSMO1, MVD, MYH10, NADK2, NAMPT, NBEAL1,
NBL1, NCOA3, NEDD9, NNMT, NPC1, NPR3, NR4A1, NR4A3, NRP2, NTN1, NTN4, NUMB, OSMR, PALM2AKAP2, PAPPA, PCDH7, PCSK9, PDGFRB, PDK4, PDLIM5, PICALM, PIK3C2A, PIP4K2A, PKIB, PLIN2,
PLK3, PNPLA8, PPP2CB, PTGFRN, PTGIS, PTGS1, PTGS2, PTX3, RAB23, RAI14, RARRES1, RASGRP1, RCAN1, RDH10, RGS2, RGS3, RGS4, SAMD4A, SCD, SCG2, SCHIP1, SELENOS, SEMA7A, SERINC2, SERPINB2,
SERPINB8, SERPINE1, SGIP1, SGK1, SH2B3, SH3GLB1, SH3RF1, SHROOM3, SLC2A3, SLC39A14, SLC6A6, SNTB1, SNX18, SOCS3, SOD2, SOD3, SPRY1, SPRY4, SQLE, SQOR, SREBF2, ST8SIA4, STARD4, STAT3, STEAP1,
STEAP2, STOM, STRA6, SVEP1, SYT12, TGM2, THBS1, TINAGL1, TM4SF1, TMED5, TMEM135, TMEM200A, TMEM41B, TMEM87B, TMSB4X, TMTC1, TMTC2, TNFAIP2, TNFRSF11B, TNFRSF1A, TRABD2A, TRIB3, USP53, VCL, ZNF281

Down-regulated or lower (250):
ANKRD33B MTHFD1 SHCBP1 NIBAN1 KDM1A KIFC1 ARRDC3 RRM1 TNNT1 SH3KBP1 H2BC18 BUB1 DDX11 TRIP13 H3C6 UHRF1 CCNB2 BUB1B KIF2C MYBL2 MARCKS H2AC14 TTK GPAM H3C13
H2BC21 MCM2 IQGAP3 GINS4 KIF22 TGFBI H2BC7 AMOT H1-5 RACGAP1 WDR76 H4C14 AGBL5 HMGB1P5 MATN2 H2BC10 ARHGDIB H2AC6 MCM3 MYL11 PCNA PITX2 NSD2 ZWILCH EML1
GCAT HMGN2 HRC H2AC11 H2AC21 KIF20B H2BC17 H3C1 LIG1 NPM1 PSRC1 PCLAF NASP PTTG1 LUC7L3 PBK H3C10 H3C15 SPAG5 DEPDC1 NTNG1 ITGBL1 PHF19 DIAPH3 EPRS1
H4C4 CENPK PRC1 MCM5 HMGB2 PEBP1 LPCAT1 CCNF RAP2B NUSAP1 H4C3 H2AC17 GGH NCAM2 TACC3 NIPSNAP2 LMNB1 H2AC4 H2BC14 BIRC5 ARHGAP11A JUN GINS2 MYH3 H3C14
H2BC12 HNRNPH1 H3C2 H3C12 CFAP263 CDC45 NONO TOP2A H3C4 H4C1 ASF1B CMKLR2 RP1-34B20.21 H3C3 FANCI ADAMTS15 CCNA2 CENPU KIF14 H2BC8 SRSF3 H3C11 PSIP1 CDCA8 KIF18A
PIMREG ESPL1 MYLIP MBOAT1 TCF19 KNTC1 MCM7 H2BP2 SUMO2P1 H4C5 CDT1 ODC1 ORC1 H2BC6 CKAP2 CDCA5 MPHOSPH9 H2AC8 HMGB1 ANLN DHFR KNL1 CC2D2A H2BC13 CENPH
H2AC13 CKAP2L BRCA1 MGME1 TPX2 ASPM TJP2 CDK1 CEP250 PPP1R3C OXCT1 CDKN2C H1-4 DSN1 H1-2 MCM4 PRSS23 ZNF608 CDCA3 WDHD1 KLHL4 H2BC9 HNRNPA1 LDB1 TMPO
CDC20 STMN1 PFN2 RRM2 RHOU CENPF DTL SPC24 CLDN11 GLT8D2 H3C7 H2AZ1 RFC4 PRR11 KIF20A DPYSL3 TK1 FANCA PLK1 H2AC12 H2BC15 KIF23 HMMR DLGAP5 DYSF
BRIP1 POT1 TNFRSF19 FANCD2 PRIM1 NXPE3 RBMX MAD2L1 ZWINT SMC2 CAPG LAMC2 TROAP DGCR6 ALDH6A1 H2AC20 ERCC6L H2BC5 NCAPG CHAF1B TIMELESS AC240274.1 KIF11 KLF4 H3C8
CENPE H1-3 DTD1 SNAP23 PDGFC DNAJC9 ANP32E EPHB3 HJURP H4C11 H2AC16 NUMA1 TNNI1 HOGA1 MYOG PDXP GDF5 CDCA2 C21orf58 TMEM64 MELK TXNIP ADI1 SMS FANCG

Set: Skeletal Controlling Body Humans GSE126101 1
Study: GSE126101
